# Htt Knock-in mouse GSE19780 sample 770

Organism: Mus musculus
Source: Enrichr library Gene Perturbations from GEO
Set type: genes differentially expressed after knockdown, knockout, mutation or overexpression of the named gene
Resource: http://www.ncbi.nlm.nih.gov/geo/

Up-regulated or higher (328):
0710001D07Rik, 1110006E14RIK, 1110038B12Rik, 2310058N22Rik, 2310076G05Rik, 2600001M11Rik, 2900019E01Rik, 4832406H04Rik, 5830408B19Rik, 9230108I15Rik, 9330118A15Rik, 9530056K15Rik, A430102J17Rik, A930026I22Rik, Aatf, Adat2, Adss1, Agmo, Ago2, AI195381, AI314604, Amy1, Ano4, Anxa11, Ar,
Arf5, Arrdc3, Arsg, Asb11, Astx5, B230303A05Rik, B230354K17Rik, B3gnt2, B3gnt9, Bag3, Banp, BC003331, BC005561, BC022960, Bltp2, Btg2, C030007I01Rik, C78760, Cacna1c, Calb2, Caprin2, Cartpt, Casp2, Cav1, Ccdc117,
Ccdc85b, Ccn2, Ccs, Cd34, Cd59a, Cdhr1, Cdk18, Cep290, Chka, Ciart, Cirbp, Cldn11, Cldn5, Clk1, Cnnm1, Cntln, Cntnap2, Cntnap4, Comp, Coq10b, Cpeb2, Cplx3, Creld2, Cry1, Cthrc1,
Cuta, Cwc22, Cxcr4, Cygb, Cyp2d22, D16Ertd472e, Dab2ip, Dact1, Ddah2, Ddit4, Ddx3y, Dhcr7, Dhps, Dleu7, Dlx2, Dmkn, Dnajb1, Dnajb14, Dr1, Dusp1, Dusp14, Dusp4, Dusp5, Eif2s3y, Eml2,
Eola1, Hlf, Nbl1, Erdr1x, Ethe1, Etnppl, Fam220a, Fam229b, Fam241a, Fam32a, Fbxl18, Fgf1, Fntb, Fos, G0s2, Gadd45a, Galc, Galnt2, Gas5, Gask1b, Gdpd1, Gfra4, Gkn3, Glo1, Gm14326,
Gm14419, Gm14434, Gm4988, Gm5083, Gnb4, Golga7b, Gpc5, Gpr176, Gprin3, Gstt1, H2ac23, H2ac25, Hapln4, Hhatl, Hint2, Hmcn1, Hspa1a, Hspa1b, Hspa2, Hyi, Id1, Ier2, Ier3, Ifi30, Ifit3,
Ift56, Igsf8, Il1rapl1, Il20rb, Il33, Ing2, Irf2, Irs2, Isy1, Junb, Kcng4, Kcnip4, Kcnj12, Kcnk2, Kcnk9, Kdm3a, Klf6, Klk6, Krt12, Lancl3, Lipa, Lmo2, LOC100505088, Lrp6, Lypd6b,
Malsu1, Mamdc2, Man1b1, Manba, Maoa, Map2k6, Map3k5, Mapre3, Max, Maz, Mbd2, Lpcat4, Mcam, Med20, Mex3d, Mgp, Micu2, Minar2, Morn2, Mpeg1, Mrpl14, Mrps27, Mthfd1l, Mtm1, Myrf,
Naf1, Napb, Napepld, Nell2, Noa1, Nprl3, Npy2r, Nr4a1, Nudt19, Olfm2, Olfml1, P2ry1, Padi2, Pak5, Pam, Parp12, Pcdh17, Pcdhb3, Pcdhb7, Pcolce2, Pdk4, Pdlim2, Per1, Per2, Phtf1,
Pisd-ps1, Pisd-ps3, Plaat3, Plek, Plekhd1, Plekhg1, Plekhj1, Plvap, Plxdc1, Pnp2, Ppm1d, Ppp1r14c, Proca1, Prom1, Prpf18, Prxl2c, Pth1r, Qpct, Rab3b, Rad52, Ramp3, Rasd2, Rasgef1a, Rex1bd, Rftn1,
Rgma, Rgs14, Rnf208, Rnu7, Rpgr, Rras, S100a6, Sbsn, Sdf2l1, Sec14l5, Serpina3n, Serpinb1a, Sgk2, Shisal1, Silc1, Slain1, Slc39a11, Slc4a4, Slco1a4, Sln, Smad2, Smarca2, Smg1, Smim10l1, Smim48,
Sncb, Snhg12, Snhg14, Snord47, Sp4, Sphkap, Spin2c, Ssh3, Sst, St3gal4, Stk10, Stk32a, Stum, Syde1, Syndig1l, Synm, Sytl2, Tac2, Tagap1, Thbd, Them6, Tiparp, Tmem117, Tmem14c, Tmem151b,
Tmem198b, Tmem234, Tmem250, Tmem267, Tmem51, Tmem63a, Tmsb15l, Tnnc1, Tnnt1, Tor1aip1, Tpd52l1, Trim13, Trim59, Trub2, Tsen54, Tspan15, Ubxn8, Uxt, Vav3, Wdsub1, Ydjc, Zdhhc23, Zfp386, Zfp954, Zfta,
Zhx2, Zmym1, Zswim7

Down-regulated or lower (272):
Grin1, Tyro3, Cnpy3, 2900092D14Rik, Fastk, Cdc37l1, Ift74, Rgs11, Mmp17, Gm2192, Pars2, Spint2, Rimbp2, LOC102635290, Vamp2, Ehmt1, AV099323, Rbm45, Kl, Pced1b, Cep19, C1qa, Ttr, Stac2, H3c15,
AW555355, Chst1, Ecel1, Kif5a, Tubb2a, Camk1d, Dsel, Sfswap, 9630005C17Rik, 6330415B21Rik, Sinhcaf, Kcnj13, H2bc21, Marf1, 4833441D16Rik, Slc7a4, B930025B16Rik, Lsm12, Kcne2, Atp6v0a1, Gpr25, Homez, Kcnip3, Dync1li1, Abhd14b,
Unk, Vat1l, Klf15, Ccnd1, C1qc, Scand1, Dlg2, Dolpp1, Samd14, Fscn1, Pex12, Ncln, D19Ertd409e, Snapc1, Brinp2, Prkcq, Fat3, Ift70b, Calml4, Ifit2, LOC100047957, Gpr88, Mnmip1, Rtn4r, AA415038,
Rbp1, Polb, Dlg4, Tmem132a, Ptpn5, Igfbp5, Hbb-b2, B230217C12Rik, 8030445P17Rik, Trank1, Xaf1, A930025H08Rik, Ntrk3, AI836737, C1qb, Gm6756, Mpp4, Aga, Lbp, Chtf8, Ankrd13b, Pnpla3, Aldh1a2, Bmp6, Shc3,
9130230N09Rik, Grk2, Abhd1, Vmn2r29, A930035E12RIK, Lsm11, 2010315B03Rik, Zfp939, Zfyve28, Gm3373, Pde4a, Tubb2a-ps2, Scamp5, Gm1976, Smad4, Ptgds, 9630010G10Rik, Gpr162, Mapk8ip3, Ppp6r1, Rgs8, Klhl42, E430010N07Rik, Rtkn, Abhd6,
Gm3893, Adar, C430003N24Rik, Gm20081, 4931432E15Rik, Xist, Gm19313, AI594671, Kantr, Gm14288, HPVC-PS, Paip1, Ptpn22, C76872, Otx2, Gm11266, Smg7, Gpx6, Tmem237, Slc13a4, Sv2a, Col8a2, Zfp653, St6galnac5, Unc13a,
5330406M23Rik, Celf5, Abcb9, Caln1, Rtn2, Rab40c, Atcay, Ecrg4, Gm15527, Ppp1r16b, Cdk5rap1, Sdc4, Schip1, Tuba8, Dao, Fhit, Kcnn2, Neurod6, Gm7536, Zfp871, Elavl3, Stxbp1, Hbb-b1, Clic6, Rhoj,
Golt1b, Dcpp2, Rbp4, Pnma8b, Amer3, Upf1, Galt, Mccc1, Lims2, Myh9, Hsp90b1, LOC552873, Oprk1, Arl6ip5, Timm9, Enpp2, Sirpa, Rhbdl1, Folr1, Kcnab2, A930013F10Rik, 9930031P18Rik, Prcc, Zswim6, Camk1g,
Hpn, Ngef, Zfp960, Akap8l, Lypd1, Lamp5, Robo2, 9630021D06RIK, Ddn, Drc5, Il22, Gm5785, En2, Tacc1, Mgat4b, Igfbp6, Ap2a2, Tet2, Skp1, Gm2223, Col5a1, 3110080E11Rik, 2900046L07Rik, Col4a2, Ldoc1,
Polr1c, Adcy1, Vgf, 9130022E09, Lrrc4b, Ano8, Rprm, Cmip, Tmem59l, Pex6, Srgap2, Chd1l, Scrt1, Camkk2, Cacnb1, Pdia4, AI506816, Hyou1, Setd1b, Get3, Cisd3, Stk25, Fstl1, C230098O21Rik, 4930406D14Rik,
Thrap3, Grm4, Sostdc1, Trp53i11, AY036118, LOC100505027, Bcl2l1, Mafg, Hba-a2, Fkbp3, Rnf112, A730034C02, Ctla2a, Slc12a5, Npas2, Pnma8a, Ubc, Agpat1, Gm2897, Cds2, Igfbp2, Dctn5

Study: GSE19780
